# CPC006 SKM1 6H-wortmannin-10.0

Organism: Homo sapiens
Source: Enrichr library LINCS L1000 Chem Pert
Set type: genes differentially expressed after treatment with a drug or compound
Resource: https://clue.io/

Up-regulated or higher (130):
- AAK1 (AP2 associated kinase 1)
- ABCB6 (ATP binding cassette subfamily B member 6 (LAN blood group))
- ABCC6 (ATP binding cassette subfamily C member 6)
- ABR (ABR activator of RhoGEF and GTPase)
- ACAA2 (acetyl-CoA acyltransferase 2)
- ACAD8 (acyl-CoA dehydrogenase family member 8)
- ADARB1 (adenosine deaminase RNA specific B1)
- ADD3 (adducin 3)
- ADH5 (alcohol dehydrogenase 5 (class III), chi polypeptide)
- AKAP13 (A-kinase anchoring protein 13)
- ALB (albumin)
- ALG8 (ALG8 alpha-1,3-glucosyltransferase)
- ALPG (alkaline phosphatase, germ cell)
- ANKRD10 (ankyrin repeat domain 10)
- APOF (apolipoprotein F)
- ARG2 (arginase 2)
- ARHGAP12 (Rho GTPase activating protein 12)
- ARID4B (AT-rich interaction domain 4B)
- ARID5B (AT-rich interaction domain 5B)
- ARSD (arylsulfatase D)
- ASB4 (ankyrin repeat and SOCS box containing 4)
- ATN1 (atrophin 1)
- ATP2B1 (ATPase plasma membrane Ca2+ transporting 1)
- ATP6V0E1 (ATPase H+ transporting V0 subunit e1)
- BTN3A3 (butyrophilin subfamily 3 member A3)
- CA3 (carbonic anhydrase 3)
- CA4 (carbonic anhydrase 4)
- CAPN10 (calpain 10)
- CAST (calpastatin)
- CAV2 (caveolin 2)
- CCDC85B (coiled-coil domain containing 85B)
- CDH3 (cadherin 3)
- CDHR1 (cadherin related family member 1)
- CEP68 (centrosomal protein 68)
- CHAC1 (ChaC glutathione specific gamma-glutamylcyclotransferase 1)
- CLU (clusterin)
- COIL (coilin)
- COTL1 (coactosin like F-actin binding protein 1)
- COX7B (cytochrome c oxidase subunit 7B)
- CSF3R (colony stimulating factor 3 receptor)
- CSK (C-terminal Src kinase)
- CTSL (cathepsin L)
- CYBB (cytochrome b-245 beta chain)
- CYP2R1 (cytochrome P450 family 2 subfamily R member 1)
- DAPK1 (death associated protein kinase 1)
- DKFZP434A062 (uncharacterized LOC26102)
- DNMT1 (DNA methyltransferase 1)
- DTNA (dystrobrevin alpha)
- DYNC1LI2 (dynein cytoplasmic 1 light intermediate chain 2)
- EDNRB (endothelin receptor type B)
- EFNB2 (ephrin B2)
- ENSA (endosulfine alpha)
- EPHX2 (epoxide hydrolase 2)
- ETV2 (ETS variant transcription factor 2)
- EXOSC4 (exosome component 4)
- EZR (ezrin)
- FBXO9 (F-box protein 9)
- FOSL2 (FOS like 2, AP-1 transcription factor subunit)
- FOXC2 (forkhead box C2)
- FZD3 (frizzled class receptor 3)
- GBE1 (1,4-alpha-glucan branching enzyme 1)
- GCAT (glycine C-acetyltransferase)
- GPER1 (G protein-coupled estrogen receptor 1)
- GPHN (gephyrin)
- GRK6 (G protein-coupled receptor kinase 6)
- HAVCR1 (hepatitis A virus cellular receptor 1)
- HCCS (holocytochrome c synthase)
- HDAC6 (histone deacetylase 6)
- HEBP1 (heme binding protein 1)
- HIGD1B (HIG1 hypoxia inducible domain family member 1B)
- HIGD2A (HIG1 hypoxia inducible domain family member 2A)
- HLF (HLF transcription factor, PAR bZIP family member)
- HLTF (helicase like transcription factor)
- HMX1 (H6 family homeobox 1)
- HNRNPD (heterogeneous nuclear ribonucleoprotein D)
- HOMER2 (homer scaffold protein 2)
- IER3 (immediate early response 3)
- IFRD1 (interferon related developmental regulator 1)
- IFT122 (intraflagellar transport 122)
- IGF1R (insulin like growth factor 1 receptor)
- IMPDH1 (inosine monophosphate dehydrogenase 1)
- INPP5D (inositol polyphosphate-5-phosphatase D)
- INTS9 (integrator complex subunit 9)
- IPO9 (importin 9)
- ITPK1 (inositol-tetrakisphosphate 1-kinase)
- KCNJ16 (potassium inwardly rectifying channel subfamily J member 16)
- KDM4B (lysine demethylase 4B)
- KIF1B (kinesin family member 1B)
- KLHL26 (kelch like family member 26)
- LILRA5 (leukocyte immunoglobulin like receptor A5)
- MIA2 (MIA SH3 domain ER export factor 2)
- MLEC (malectin)
- MPZL1 (myelin protein zero like 1)
- NCK1 (NCK adaptor protein 1)
- NPRL2 (NPR2 like, GATOR1 complex subunit)
- NRP2 (neuropilin 2)
- NUDT9 (nudix hydrolase 9)
- OAT (ornithine aminotransferase)
- OLFML2B (olfactomedin like 2B)
- PDE3B (phosphodiesterase 3B)
- PDE4DIP (phosphodiesterase 4D interacting protein)
- PDLIM4 (PDZ and LIM domain 4)
- PGAM1 (phosphoglycerate mutase 1)
- PHKA1 (phosphorylase kinase regulatory subunit alpha 1)
- PIGH (phosphatidylinositol glycan anchor biosynthesis class H)
- PKP3 (plakophilin 3)
- PLIN3 (perilipin 3)
- PLPBP (pyridoxal phosphate binding protein)
- POLR2I (RNA polymerase II subunit I)
- PPFIBP1 (PPFIB scaffold protein 1)
- PPIE (peptidylprolyl isomerase E)
- PPM1H (protein phosphatase, Mg2+/Mn2+ dependent 1H)
- PRR14 (proline rich 14)
- PSG3 (pregnancy specific beta-1-glycoprotein 3)
- RAD50 (RAD50 double strand break repair protein)
- RBM6 (RNA binding motif protein 6)
- RELB (RELB proto-oncogene, NF-kB subunit)
- RSU1 (Ras suppressor protein 1)
- SFRP1 (secreted frizzled related protein 1)
- SMYD3 (SET and MYND domain containing 3)
- SYNRG (synergin gamma)
- TAOK2 (TAO kinase 2)
- TBC1D1 (TBC1 domain family member 1)
- TJAP1 (tight junction associated protein 1)
- TJP1 (tight junction protein 1)
- TNK2 (tyrosine kinase non receptor 2)
- TRIM13 (tripartite motif containing 13)
- TXNRD1 (thioredoxin reductase 1)
- UBR7 (ubiquitin protein ligase E3 component n-recognin 7)
- WASHC3 (WASH complex subunit 3)

Down-regulated or lower (115):
- ZSCAN12 (zinc finger and SCAN domain containing 12)
- HGFAC (HGF activator)
- GPRC5B (G protein-coupled receptor class C group 5 member B)
- SLC35F6 (solute carrier family 35 member F6)
- ZSCAN16 (zinc finger and SCAN domain containing 16)
- ABHD2 (abhydrolase domain containing 2, acylglycerol lipase)
- DNAJC15 (DnaJ heat shock protein family (Hsp40) member C15)
- DAXX (death domain associated protein)
- GNG12 (G protein subunit gamma 12)
- ZNF821 (zinc finger protein 821)
- ABL1 (ABL proto-oncogene 1, non-receptor tyrosine kinase)
- LPGAT1 (lysophosphatidylglycerol acyltransferase 1)
- ESRRA (estrogen related receptor alpha)
- ARHGAP25 (Rho GTPase activating protein 25)
- CDK2 (cyclin dependent kinase 2)
- FNDC3A (fibronectin type III domain containing 3A)
- BCL7A (BAF chromatin remodeling complex subunit BCL7A)
- ZNF83 (zinc finger protein 83)
- EED (embryonic ectoderm development)
- H4C5 (H4 clustered histone 5)
- ZNF839 (zinc finger protein 839)
- CORIN (corin, serine peptidase)
- BMP1 (bone morphogenetic protein 1)
- ADCY2 (adenylate cyclase 2)
- COG7 (component of oligomeric golgi complex 7)
- EPB41L1 (erythrocyte membrane protein band 4.1 like 1)
- RPS6KA1 (ribosomal protein S6 kinase A1)
- NOL7 (nucleolar protein 7)
- GCNT3 (glucosaminyl (N-acetyl) transferase 3, mucin type)
- APOE (apolipoprotein E)
- SMNDC1 (survival motor neuron domain containing 1)
- DICER1 (dicer 1, ribonuclease III)
- URI1 (URI1 prefoldin like chaperone)
- HK3 (hexokinase 3)
- BTC (betacellulin)
- CEP135 (centrosomal protein 135)
- ITGB5 (integrin subunit beta 5)
- HAND2 (heart and neural crest derivatives expressed 2)
- IDH2 (isocitrate dehydrogenase (NADP(+)) 2)
- ICAM1 (intercellular adhesion molecule 1)
- INPP4B (inositol polyphosphate-4-phosphatase type II B)
- DPP6 (dipeptidyl peptidase like 6)
- ABCF3 (ATP binding cassette subfamily F member 3)
- C14orf93 (chromosome 14 open reading frame 93)
- ARHGAP28 (Rho GTPase activating protein 28)
- ASGR1 (asialoglycoprotein receptor 1)
- DKC1 (dyskerin pseudouridine synthase 1)
- CCDC25 (coiled-coil domain containing 25)
- CD6 (CD6 molecule)
- HLA-DRA (major histocompatibility complex, class II, DR alpha)
- CEP85 (centrosomal protein 85)
- CASP3 (caspase 3)
- TNIP1 (TNFAIP3 interacting protein 1)
- C6orf62 (chromosome 6 open reading frame 62)
- GART (phosphoribosylglycinamide formyltransferase, phosphoribosylglycinamide synthetase, phosphoribosylaminoimidazole synthetase)
- ZYX (zyxin)
- GRAMD4 (GRAM domain containing 4)
- ELAVL4 (ELAV like RNA binding protein 4)
- CENPS (centromere protein S)
- APC2 (APC regulator of Wnt signaling pathway 2)
- DNPH1 (2'-deoxynucleoside 5'-phosphate N-hydrolase 1)
- GABPB1 (GA binding protein transcription factor subunit beta 1)
- ABCC1 (ATP binding cassette subfamily C member 1 (ABCC1 blood group))
- ADAM3A (ADAM metallopeptidase domain 3A (pseudogene))
- FPGT (fucose-1-phosphate guanylyltransferase)
- FOXO1 (forkhead box O1)
- ARHGAP35 (Rho GTPase activating protein 35)
- CLPTM1 (CLPTM1 regulator of GABA type A receptor forward trafficking)
- BCAT1 (branched chain amino acid transaminase 1)
- DNAJC9 (DnaJ heat shock protein family (Hsp40) member C9)
- PUM2 (pumilio RNA binding family member 2)
- FAM120A (family with sequence similarity 120 member A)
- CYLC1 (cylicin 1)
- DPY19L2P2 (DPY19L2 pseudogene 2)
- ESS2 (ess-2 spliceosome associated protein)
- GNA11 (G protein subunit alpha 11)
- CHMP6 (charged multivesicular body protein 6)
- ETV6 (ETS variant transcription factor 6)
- CRB1 (crumbs cell polarity complex component 1)
- GAR1 (GAR1 ribonucleoprotein)
- RAI14 (retinoic acid induced 14)
- CCPG1 (cell cycle progression 1)
- EHMT1 (euchromatic histone lysine methyltransferase 1)
- KNOP1 (lysine rich nucleolar protein 1)
- CLSTN1 (calsyntenin 1)
- GNAS (GNAS complex locus)
- IKBKB (inhibitor of nuclear factor kappa B kinase subunit beta)
- CFLAR (CASP8 and FADD like apoptosis regulator)
- FGFR2 (fibroblast growth factor receptor 2)
- KCNS3 (potassium voltage-gated channel modifier subfamily S member 3)
- NIPSNAP2 (nipsnap homolog 2)
- CAPRIN2 (caprin family member 2)
- COPE (coat protein complex I subunit epsilon)
- CSGALNACT2 (chondroitin sulfate N-acetylgalactosaminyltransferase 2)
- RXYLT1 (ribitol xylosyltransferase 1)
- FLNB (filamin B)
- APBA2 (amyloid beta precursor protein binding family A member 2)
- PYGL (glycogen phosphorylase L)
- ZZEF1 (zinc finger ZZ-type and EF-hand domain containing 1)
- EXTL3 (exostosin like glycosyltransferase 3)
- ESRP2 (epithelial splicing regulatory protein 2)
- FFAR3 (free fatty acid receptor 3)
- IARS2 (isoleucyl-tRNA synthetase 2, mitochondrial)
- COBLL1 (cordon-bleu WH2 repeat protein like 1)
- TMEM267 (transmembrane protein 267)
- CCL18 (C-C motif chemokine ligand 18)
- CMA1 (chymase 1)
- HADHB (hydroxyacyl-CoA dehydrogenase trifunctional multienzyme complex subunit beta)
- FBXO9 (F-box protein 9)
- IGFBP1 (insulin like growth factor binding protein 1)
- ASPH (aspartate beta-hydroxylase)
- SESN1 (sestrin 1)
- ZNF862 (zinc finger protein 862)
- ABCE1 (ATP binding cassette subfamily E member 1)
- SPEN (spen family transcriptional repressor)
